VRK2 knockdown 96h A549
Homo sapiens, Enrichr library L1000 Kinase and GPCR Perturbations

Set type: genes differentially expressed after knockdown, knockout, mutation or overexpression of the named gene
Resource: https://clue.io/

Up-regulated or higher (300):
ACSL6, ADCY9, ADPRH, AGFG2, AKAP6, AKAP8L, AMOT, AP4E1, APEX2, APPBP2, ARHGAP1, ARHGEF12, ARMC8, ARMCX4, ARSB, ASCL3, ASIP, B3GALT1, B3GNT1, BAIAP2L2, BFSP2, BPY2, BTN2A3P, BTRC, CACNA1B,
CACNA1G, CADPS, CALCR, CAPN6, CBLB, CC2D1A, CCDC82, CD2BP2, CDIP1, CDK2, CDKL5, CHRNA1, CHRNB3, CLCC1, CNNM2, CNR2, COQ8B, CPLANE1, CPLANE2, CPSF1, CPSF4, CRISP1, CRTC1, CSNK1E, CTDSPL,
CYP2U1, DCC, DCLRE1B, DDX19A, DDX42, DGCR2, DGCR8, DHX34, DIDO1, DLC1, DNAJC15, DNASE1L2, DOCK6, DRD2, EDC3, EDDM3A, EEF1G, EFR3B, ELL, ELOA, EMC1, EPM2A, EPS15L1, ERC1, EXTL3,
F2RL2, FAM215A, FAT1, FBXO42, FEM1B, FGF22, FGF6, FKRP, FLJ42627, FOXE3, FRMD8, GAB1, GABRG3, GARNL3, GGA3, GLYR1, GOSR2, GPATCH3, GPC1, GPN2, GPR75, GPX5, GRIN2B, GRM6, GTF2F1,
GYPE, HCN4, HES2, HGH1, HHLA1, HIC1, HIF1AN, HMHB1, HR44, HRC, HSPA12A, HTR4, IFNA2, IFNA21, IFNA6, IL17A, IL22, INPP5B, IST1, ITSN1, KANSL3, KCNB1, KCND3, KCNH6, KCTD2,
KDM4A, KLHL20, KPNA6, KRT37, LAMA2, LATS1, LCOR, LGALS13, LIMK2, LINC00574, LINC00588, LOC100130331, LOC284244, LOC339290, LRCH1, LRTM1, MAD2L1BP, MAGEC3, MARK2, MAU2, MED20, MED25, MFNG, MINDY2, MMP27,
MTHFSD, MTMR10, MYCT1, MYL4, MYL9, NAA60, NCR1, NDOR1, NEU3, NEUROD4, NPVF, NPY2R, NR2F6, NRXN3, NXF1, OPA1, OR10J1, OR1E1, OR1F2P, OR2B2, OR2F2, OR2J3, OR2S2, OR5I1, OR6A2,
PAFAH2, PAPOLG, PCDH11X, PCDHGA1, PCDHGA11, PCDHGA3, PCYT1A, PDCD11, PDE12, PDPK1, PDS5B, PFKFB2, PHLDA3, PI4K2A, PIAS4, PLA2R1, PMS2P4, POFUT2, POLDIP3, POLR1C, POP1, PPARD, PPBPP2, PPP1R3A, PPP4R4,
PRDM9, PRO2964, PSG2, PTPN21, PTPN9, PTPRA, RAB40A, RAB6B, RAI1, RAPSN, RCVRN, RFX1, RHBDL1, RHD, RNASEL, RNF40, RO60, RPL13A, RPL22, RPL37, RPL6, RPL7, RPS2, RPS6, RPS6KB1,
RRH, SCIN, SCN7A, SCRN3, SENP6, SIRT6, SLC10A3, SLC12A3, SLC6A9, SMAD5-AS1, SMARCA4, SOX18, SPATA2, SRF, SYF2, SZRD1, TAF6L, TAOK2, TAS2R4, TEAD3, TECTA, THRB, TLL2, TLN2, TMEM120B,
TMEM222, TMEM259, TMEM50A, TMLHE, TNNT2, TRAV8-3, TRBV10-2, TRIM10, TRO, TRPC3, TRPM3, TSC22D2, U2AF2, UBC, UBTF, UNC5B, UPF1, URB1, USP2, USP46, USP7, VPS13B, VSTM4, WDR44, WDR77,
WIZ, WNT2B, ZDHHC18, ZFTRAF1, ZKSCAN5, ZNF112, ZNF134, ZNF142, ZNF154, ZNF180, ZNF235, ZNF24, ZNF324, ZNF35, ZNF407, ZNF471, ZNF484, ZNF549, ZNF614, ZNF696, ZNF75D, ZNF780B, ZNF79, ZNF84, ZSCAN32

Down-regulated or lower (300):
LPGAT1, HAUS5, RBMXL2, IKZF4, S100A13, CFAP410, THTPA, NLRP1, TTC21B, SLC18A3, SFI1, ADGRE3, NFKBIB, MRPL41, FER1L4, NT5M, OAZ3, KRT83, BRCA1, NENF, GABRR2, GPR135, CABP1, CABP2, TNP2,
PLA2G3, PAFAH1B3, BMP8B, DTX2P1-UPK3BP1-PMS2P11, DLD, FAM182B, CES1P1, MATN4, WDR59, TNP1, KCNAB3, FH, ADAMTSL4, LOC100506571, DTNB, KSR1, DHX58, TPSD1, EBP, IQSEC2, HMMR, KCNA2, EMILIN2, AGFG1, SEC22A,
SNX17, TMCO1, HFE, APOO, DNM1, TAFAZZIN, SDK2, CCDC28B, DDO, CT62, IFNAR2, SCTR, KRT3, ANKRD7, UQCR10, PDE4A, TSKS, PLA2G6, PRPS1L1, HTR1A, PRKACG, PDX1, SIX5, PDE11A, SOX1,
NKX2-8, NTHL1, H4C6, NUDT18, BBIP1, NCAPG, EML3, RRM1, COIL, UBE2B, PTPRR, CORT, KLHDC2, RIN1, CCDC57, CRYGC, PIGO, KCNQ4, PDS5A, PRM1, SETD1A, NFKB2, PICK1, EWSR1, TBC1D29P,
PGM1, SPATA1, SH2D3A, CEMP1, DECR1, PARD6A, APOL2, ECH1, DNAAF8, CCHCR1, MCM3, TTLL5, TONSL, CLTA, HTR5A, RGS7, MKRN7P, RPLP0, BRD8, CDK5RAP2, RPS15A, N4BP2L2-IT2, KLHL36, SSX3, BLVRA,
NDUFA6, NBR2, CCT6B, PCMT1, LOC100129250, NUP214, EFCAB11, RGR, CACNA1E, DOK2, CCIN, RIBC2, COA1, FNDC11, ZC2HC1C, TFIP11, SAP30, PHF7, ATP11A, TP53TG5, RPL9, CNGB1, PSME2, LYST, BAD,
AKAP10, XCR1, HTR7P1, ENTPD2, PSMB6, TRMO, C16orf95, STX2, NPFFR1, CNTRL, BSN, NDUFA2, CST8, TUBG2, AGTPBP1, WRAP53, PTTG3P, TMED10, CHST8, IPO9, HTR1D, MTCH2, ADCY10, PIN1P1, UBE2C,
CEP43, SLC24A1, POLD4, CCDC87, EVI5, LOC100507284, MXD3, FNDC8, SKP1, CORO7, SHCBP1L, RBL1, LOC400084, BEST1, TCP10L3, BUB1, NIN, RTCB, AGO4, S100A5, CHAF1A, NACA2, LILRA5, PIWIL1, ADCK2,
HROB, RAD51, FBXO24, APAF1, PIGA, IRGC, CYP2A13, TXNRD3, COMMD3, TMEM151B, PRAF2, FGF17, PMS2P3, MAP3K12, OPRL1, KDM4D, TEKT2, MASP1, CSNK1G1, PRM2, INVS, SFXN1, ABCB11, PRKY, PEX13,
ZCWPW1, CENPF, GJA8, UCP3, NME1, TOP2A, EMC3, TBX4, LOC646934, TIMELESS, GZMM, SBNO1, DMC1, GIPR, LOC100507424, CD47, PGK2, DCAF1, PPY2P, MTMR8, NCAPH2, CHAF1B, THAP3, DDX4, NIPSNAP1,
CCDC70, SMIM8, SPEF1, ACTL7B, MYH15, PSME1, DRG1, ACSBG2, TCP11, GRK1, ZNF639, GFER, POU6F1, GOLGA2P5, AURKB, SIRT5, SPR, SCCPDH, TTTY2, DOC2A, BTG4, KIF24, KLK15, SLC49A3, MKLN1,
SLC25A31, EXOC6B, ZNF821, PPP1R2C, IARS2, A4GALT, PFN1, COG4, MATK, CLIP4, AMN, AKAP4, VPS53, FOXD2, PRKAG2, ZNF76, TRIOBP, MLL4, CACNA1I, SSTR5, HNRNPM, MRPS16, MRPS12, CNPY2, SNW1
